# carbamazepine-1847

Organism: Homo sapiens
Source: Harmonizome dataset CMAP Signatures of Differentially Expressed Genes for Small Molecules
Set type: small molecule perturbation
Association: gene-small molecule associations by differential expression of gene following small molecule perturbation
Measurement: gene expression by microarray

Increased expression (98):
- GRWD1 (glutamate rich WD repeat containing 1)
- CYB561 (cytochrome b561)
- PDPR (pyruvate dehydrogenase phosphatase regulatory subunit)
- SVEP1 (sushi, von Willebrand factor type A, EGF and pentraxin domain containing 1)
- SORBS3 (sorbin and SH3 domain containing 3)
- TET3 (tet methylcytosine dioxygenase 3)
- EFNA3 (ephrin A3)
- HIGD2A (HIG1 hypoxia inducible domain family member 2A)
- AMT (aminomethyltransferase)
- RAP1GAP (RAP1 GTPase activating protein)
- CDR2L (cerebellar degeneration related protein 2 like)
- PBX2 (PBX homeobox 2)
- IGF2BP3 (insulin like growth factor 2 mRNA binding protein 3)
- FBXO21 (F-box protein 21)
- PLXNA1 (plexin A1)
- ANGPT1 (angiopoietin 1)
- SPN (sialophorin)
- TPMT (thiopurine S-methyltransferase)
- SIGLEC5 (sialic acid binding Ig like lectin 5)
- SPTLC2 (serine palmitoyltransferase long chain base subunit 2)
- ZNF770 (zinc finger protein 770)
- NR4A1 (nuclear receptor subfamily 4 group A member 1)
- FLJ42627 (uncharacterized LOC645644)
- TAOK2 (TAO kinase 2)
- GGA2 (golgi associated, gamma adaptin ear containing, ARF binding protein 2)
- DNAJB12 (DnaJ heat shock protein family (Hsp40) member B12)
- CLIP2 (CAP-Gly domain containing linker protein 2)
- ANGPT4 (angiopoietin 4)
- ZNF254 (zinc finger protein 254)
- TCP11L1 (t-complex 11 like 1)
- GBP1 (guanylate binding protein 1)
- PLSCR3 (phospholipid scramblase 3)
- SCGB2A2 (secretoglobin family 2A member 2)
- QTGAL (queuosine-tRNA galactosyltransferase)
- APP (amyloid beta precursor protein)
- OSBPL2 (oxysterol binding protein like 2)
- JADE3 (jade family PHD finger 3)
- PLD3 (phospholipase D family member 3)
- SSX3 (SSX family member 3)
- SMR3A (submaxillary gland androgen regulated protein 3A)
- ARMC8 (armadillo repeat containing 8)
- TGFBRAP1 (transforming growth factor beta receptor associated protein 1)
- PDE4DIP (phosphodiesterase 4D interacting protein)
- ATF6B (activating transcription factor 6 beta)
- H2BC6 (H2B clustered histone 6)
- SNAPC3 (small nuclear RNA activating complex polypeptide 3)
- LZTS3 (leucine zipper tumor suppressor family member 3)
- CTNNA1 (catenin alpha 1)
- AKAP13 (A-kinase anchoring protein 13)
- ERAP1 (endoplasmic reticulum aminopeptidase 1)
- ANKRD26 (ankyrin repeat domain 26)
- SNAPC2 (small nuclear RNA activating complex polypeptide 2)
- CXCR3 (C-X-C motif chemokine receptor 3)
- STK11 (serine/threonine kinase 11)
- NR2C1 (nuclear receptor subfamily 2 group C member 1)
- TMEM144 (transmembrane protein 144)
- WDR25 (WD repeat domain 25)
- GOLGA2 (golgin A2)
- RAMP1 (receptor activity modifying protein 1)
- KCNA3 (potassium voltage-gated channel subfamily A member 3)
- CSE1L (chromosome segregation 1 like)
- BMP7 (bone morphogenetic protein 7)
- SUPT3H (SPT3 homolog, SAGA and STAGA complex component)
- MASP2 (MBL associated serine protease 2)
- NOL7 (nucleolar protein 7)
- EFR3B (EFR3 homolog B)
- MAPK8 (mitogen-activated protein kinase 8)
- HEXA (hexosaminidase subunit alpha)
- TRIP11 (thyroid hormone receptor interactor 11)
- ELMO3 (engulfment and cell motility 3)
- TAF15 (TATA-box binding protein associated factor 15)
- ING4 (inhibitor of growth family member 4)
- REST (RE1 silencing transcription factor)
- MIIP (migration and invasion inhibitory protein)
- C1orf105 (chromosome 1 open reading frame 105)
- RGL1 (ral guanine nucleotide dissociation stimulator like 1)
- BICD1 (BICD cargo adaptor 1)
- WDTC1 (WD and tetratricopeptide repeats 1)
- DGAT1 (diacylglycerol O-acyltransferase 1)
- CDON (cell adhesion associated, oncogene regulated)
- RPS4Y1 (ribosomal protein S4 Y-linked 1)
- UTRN (utrophin)
- SIGLEC7 (sialic acid binding Ig like lectin 7)
- CYLC1 (cylicin 1)
- H1-6 (H1.6 linker histone, cluster member)
- TFR2 (transferrin receptor 2)
- SLC16A5 (solute carrier family 16 member 5)
- NCOA2 (nuclear receptor coactivator 2)
- PPFIBP1 (PPFIB scaffold protein 1)
- APC (APC regulator of Wnt signaling pathway)
- BCKDHB (branched chain keto acid dehydrogenase E1 subunit beta)
- NUP160 (nucleoporin 160)
- ZIM2 (zinc finger imprinted 2)
- KCTD2 (potassium channel tetramerization domain containing 2)
- CPEB3 (cytoplasmic polyadenylation element binding protein 3)
- TPD52 (tumor protein D52)
- GFOD2 (Gfo/Idh/MocA-like oxidoreductase domain containing 2)
- PSMD11 (proteasome 26S subunit, non-ATPase 11)

Decreased expression (98):
ABHD18, ACP3, ACVR2B, ALPK1, ANP32A-IT1, ARMC7, ASTE1, ATP8B1, C1QTNF3, C3, C8orf44, CAPN15, CCRL2, CD101, CHMP6, CLEC16A, CORO7, CYP20A1, DBF4B, DDX31, DIXDC1, FCGRT, FKBP14, GALNT2, GINS4,
GIPC1, GTF2H3, GUSBP3, HCAR3, HERC6, HIRA, HPSE, IFIT3, IFITM3, IFNAR1, IFT81, IRAK4, KIAA0753, KIF3B, LAIR2, LIMD2, LRP3, LRRC37A3, MAGOHB, MBTD1, MTERF1, MYO1E, NRBP1, NUBPL, OAS3,
PCYT2, PFAS, PIP4K2C, PPAN, PRR7, PRRG4, RABL6, RFWD3, RNF125, RPS6KA4, SH2D3C, SH3TC1, SIRAL2, SLC17A5, SLC2A6, SLC67A1, SNHG20, SPIN1, SRD5A3, SSR3, STAG3L1, SUZ12P1, TEC, TLR1, TMEM156,
TRMT2B, TRMU, TYW2, WDR19, XPNPEP3, XRCC2, XRCC3, ZMAT5, ZNF136, ZNF160, ZNF180, ZNF197, ZNF264, ZNF408, ZNF426, ZNF430, ZNF536, ZNF544, ZNF551, ZNF652, ZNF721, ZNF862, ZNF91
